Gene list: CPC018 NPC 24H-vorinostat-10.0
Species: Homo sapiens
Database: Enrichr library LINCS L1000 Chem Pert
Set type: genes differentially expressed after treatment with a drug or compound
Resource: https://clue.io/

Up-regulated or higher (144):
AAGAB ABHD2 ACAA2 ACOX1 ACTL7A ADAM17 ADCYAP1 ADM ALDOB AP1M2 APBA1 APBB2 ARHGAP29 ARIH1 ARL4C ARPP19 ATP6V0E1 ATRX AURKA AZGP1 BHMT2 BMP10 BMP15 BTF3P11 C10orf95
C1orf35 C1QA C1QB C9ORF38 CA14 CA5BP1 CACNA1D CACNB2 CALM1 CAMSAP2 CARD10 CARMIL1 CCDC144A CCNA2 CCT6A CD44 CD58 CDK13 CDK5R1 CDKN2A CDYL CEP85 CFH CHMP6 CIB2
CLDN15 CMPK1 CNKSR1 COPZ1 CPED1 CPNE3 CREBL2 CRIM1 CTSS CYP51A1 DAG1 DCTD DDIT4 DDX27 DHRS12 DKC1 DLEC1 DLGAP4 DMWD DNAJC7 DPM2 DR1 DRD1 EDA EDA2R
EIF1AX EPHA3 EPOR ERG FBXO24 FCER1G FOXJ2 FOXO4 FRS2 FUS FZD1 GHR GRTP1 GSTA4 GTF2F1 GTSE1 HMOX2 HPRT1 HSPH1 IQGAP1 KDM5A KIAA1549L LAP3 MAP3K4 MBOAT7
MELK MINDY1 MTF2 NOL3 NPEPL1 NR0B1 NR0B2 OLFML2B PGM1 PIK3R3 PKLR PLEKHM1 PLS1 PLXNA1 PROS1 PSME2 RASA1 RASGRF1 REEP4 REX1BD RGS5 RPA1 RPL18 RREB1 RTN2
SLC14A2 SLC5A6 SMC1A STK10 TAF7L TCP10L3 TMEM259 TOR1A UGGT1 UTP25 VCAM1 WNT7A WSB2 ZNF586 ZNF813 ZNF814 ZNF816 ZNF862 ZNF91

Down-regulated or lower (183):
AASDHPPT, ABCE1, ABL2, ACSL5, ACTR5, ADCK2, ADGRE5, ADSL, AGER, AICDA, AJAP1, AK2, AKT1, AKTIP, ALX3, AMD1, ANAPC5, APOBEC3G, APRT, ARHGAP15, ARHGAP32, ARHGAP33, ASB9, ATP2A3, ATP6V1D,
ATP8B2, ATXN1, BAHD1, BAZ2A, BCLAF1, BEX4, BHLHE40, BICD2, BIRC3, BLCAP, BRF2, BTBD3, C1orf56, CACYBP, CAD, CALU, CALY, CASP1, CBFA2T2, CCDC7, CCDC81, CCL17, CCNH, CCNT2, CDC25B,
CDHR1, CDKN2D, CFLAR, CHD4, CHRNA4, CILP, CLEC7A, CLINT1, CLOCK, CLTB, CNOT6, COL11A1, COL16A1, CRISP3, CRK, CRTAP, CRY2, CRYZ, CSGALNACT2, CYP1A1, CYTH2, DBP, DEFB1, DUSP4, DYRK1B,
EAF2, ECPAS, EIF3G, EIF5A, EPS8, EPS8L3, ESYT1, ETAA1, EXT1, FBLN1, FERMT2, FKBP1A, FOXM1, FRMPD4, FXR1, GABRR2, GAPDH, GFPT1, GJD2, GLOD4, GNAO1, GNB5, GPAA1, GYG2, H2BC12,
HAX1, HBB, HDAC6, HLA-DQB1, HNRNPA3, HSD17B11, ICAM2, ID3, ID4, IER3IP1, IFNA14, IL16, IL22RA1, ILK, IQGAP1, KCNA6, KCND3, KDM4A, KIAA0319L, KIF1C, KNG1, KRAS, KRT19P2, LCN2, LGR4,
MAGI1, MAP2K2, MEST, METTL4, MFNG, MOG, MPP3, MSH6, MVB12B, NAV2, NOC2L, NOP56, NPAS2, NPBWR2, NR2E3, NR2F6, NR4A3, NRP2, NRXN3, NTRK2, P2RY13, PIGB, POP4, PPFIBP2, PPIA,
PPID, PPP1CA, PPP1R13B, PPWD1, PREPL, PRKCI, PRR16, PSRC1, QKI, RPAP1, RPL39L, SATB1, SGF29, SNCA, SRC, ST8SIA2, STAMBP, STC1, SYT1, SYT11, TALDO1, TANC2, TCF12, TG, TIMP3,
TM9SF1, TMCO1, TMPRSS3, TPD52L2, TSSK2, VAMP1, YME1L1, YRDC
